Organism: Homo sapiens
Source: Enrichr library LINCS L1000 Chem Pert
Set type: genes differentially expressed after treatment with a drug or compound
Resource: https://clue.io/

Up-regulated or higher (78):
TMEM231 PSPH IL32 CXCL2 PLTP PIK3CD INHBE SNHG32 IL1A IL1B PCK2 JAG1 KLF4 GARS1 EIF2S2 NFIL3 GADD45A IL7R CFD SLC7A11 TRIB3 PMAIP1 RETREG1 AARS1 UPP1
ATF4 HBD CAST TSC22D3 GDF15 RBKS MID1IP1 OGFRL1 KLHL9 YARS1 THBS2 CARS1 STOM FCMR TNFAIP6 SLC3A2 ATF3 DDAH1 CEBPG TSPAN1 RIPK2 MTHFD2 IRF6 IL1RN CHAC1
TARS1 SLC7A5 ANXA3 CA1 EGFR BIRC3 CDKN1A NCF4 XBP1 FAS ASNS XPOT IKBKB SPINT2 CTH BASP1 CD36 SOCS2 SARS1 MFAP5 DDIT4 PSAT1 F3 EIF4EBP1 ARHGEF2
IGFBP3 THBS1 PHGDH

Down-regulated or lower (46):
RGS2 PFKFB3 PIP MAPT FASN TMSB15A AMD1 MEIS2 TRIB2 EMP2 KLK11 TUBB2A SCG2 PRKCA GSE1 AZGP1 IGFBP5 GATM JMJD6 DUSP4 PCP4 MDK SOX4 PLAAT4 APOD
SDC1 HPGD NDRG1 SPRED2 HES1 CRYBG1 HOXA10 ST3GAL5 ETV1 CCNE2 RAB31 REEP1 SPR SRSF2 BNIP3 CDKN2C ADM KIF20A CA12 TMEM158 ATAD2

Gene set: LJP006 PC3 24H-sorafenib-10
